Organism: Homo sapiens
Source: Enrichr library RNAseq Automatic GEO Signatures Human
Set type: genes differentially expressed between conditions of a GEO RNA-seq study

Up-regulated or higher (250):
ABO ABTB2 ACE2 ACSL5 ADAM19 ADAM23 ADGRF4 AHNAK AHNAK2 AKR1B10 AKR1C3 ALDH1A3 ALDH3A1 ALDH3B2 ANKS4B ANTXR2 APOBEC1 APOD AQP3 ARPC1A ASS1 ATOSB ATP10B BAHCC1 BCAR3
BCAS1 BHLHE41 BMF C1QTNF1 CACNG4 CAMK2N1 CAPRIN1 CARD11 CCN2 CCNG2 CD68 CDH17 CEACAM1 CEACAM6 CEACAM7 CGN CGNL1 CHMP4B CHST15 CLDN4 CLIC1 CLIC5 CLMP CLTRN COL17A1
COXFA4L3 CPPED1 CRABP2 CRYBG2 CTNND1 CXXC5 CYB5B CYP24A1 CYP2S1 CYP3A5 CYP4F3 DAB2IP DACT2 DAPP1 DHRS3 DHRS9 DOP1B DTX4 DUSP5 DYNLT3 EDA2R EEPD1 EFNB1 EFNB2 EHF
ELF5 EMP2 EPB41L1 EPHA1 EPN3 EPS8L1 ERBB2 FAM3D FCGBP FGD6 FGF3 FOXD1 FTH1 FTL GAD1 GADD45B GCNT3 GDA GDPD3 GJB3 GJB4 GJB5 GRB7 GRHL3 H1-0
HDHD3 HEPH HOPX ID1 IFNLR1 IGF2 IGFBP6 IKZF2 IL1RN IL33R IL4R JUNB KCNK6 KDM7A KIAA0040 KIAA1549L KLK10 KLK11 KLK6 KLK8 KRT15 KRT19 KRT20 LASP1 LDAF1
LFNG LGALS3 LHFPL2 LIMK1 LMTK2 LRRC37A3 MALL MAML2 MARCKS MB MBOAT1 MLPH MMP28 MMP7 MTCO2P2 MUC13 MUC20 MYEOV MYH14 MYO1A MYORG NDRG1 NDUFC2-KCTD14 NECTIN4 NES
NFKBIA NOL4L NOTCH3 NR1D1 NRCAM NYNRIN OAS1 OASL P3H2 PADI1 PAQR8 PERP PLAAT3 PLAU PLCXD1 PLEKHG3 PPL PRPF8 PRR15L PRSS12 PRSS3 PRSS8 PSCA PTGES PTK2B
PTPRN2 PXDC1 PXN RAB15 RAB27B RALB RAMP1 RAPGEFL1 RBMS1 REG4 RFFL RHOBTB3 RHOC RHOU RND1 RNF223 RNF24 S100A14 S100A4 SAMD9 SCEL SDC1 SDCBP2 SERPINB5 SH3KBP1
SIDT1 SLC14A1 SLC2A10 SLC52A3 SLCO2A1 SMIM3 SPINK1 SPINK5 SPRR1A SPRR1B SPRR3 SRPX2 ST3GAL2 STAP2 STEAP1 SULT2B1 SYTL2 SYTL5 TACSTD2 TFAP2C TFF1 TGFA TIMP3 TLDC2 TMC7
TMCC3 TMEM238L TMPRSS11E TMPRSS13 TMPRSS2 TP53I11 TPM1 TRIM16 TRIM31 TRIP10 TSPAN1 TSPAN15 TSPAN5 TTC9 TUBA4A TXNIP TXNRD1 UBE2H UNC13D VGLL1 VIL1 WDR72 YWHAE ZMYND8 ZNF185

Down-regulated or lower (250):
CLDN2 CHDH AOPEP COL18A1 REPS2 SYNE2 GNAI1 HMGCR EPHB1 SEL1L3 SPATS2 IL31RA LHFPL3 PPP2R3A ABHD6 SLC6A6 DENND5B CEP170 SEMA5A ATP10A FP325317.1 AGR3 HOMER2 SAT1 ANK3
ATP2B1 IAH1 IQGAP2 IGF2BP2 ATP1B1 TRAPPC8 BARX2 PYGL JMJD6 SETD5 GRIN2A PTPRM COL12A1 IGF1R ROBO1 TMTC1 PGM2L1 CCN1 ETV1 MTSS1 DRAM1 NFATC1 CCND2 GPC4 KAT2B
AREG NUP210 CYSTM1 PPARG WWTR1 NPC1 SLC4A4 SMARCA1 MTCL1 FGL2 AK4P1 KITLG RCAN1 MLF1 KLHL13 MYO1D NUPR1 FBN2 GALNT4 SYNE1 FADS2 SATB1 ODAD2 TNFRSF19 PTPN14
SLC35G2 PTPRG GNAL B4GALT4 RFT1 JCAD PTGER2 PRSS23 GATM ATXN7 LYPD1 OSBPL10 NEBL IL6ST GLUL CXCL1 WT1 QSOX1 MCOLN3 SERPINA3 ETV5 RERG FNDC3B SLFN11 TNFRSF10D
ADIPOR2 TNFRSF21 KCNH3 WDR82 PDZK1 LAMB1 JPH3 SAMD4A GIPC2 LSAMP COLGALT2 SRPRB P4HA1 ATXN1 AK4 TMEM43 BNC2 TESC ACSL4 SIPA1L2 THBS1 NNMT SLC38A4 IMPA2 ITGB8
RUVBL1 FYN TMEM248 PPM1L MCOLN2 IGFBP4 INSIG1 HABP2 BHLHE40 IL17RB SQLE MIPEP LAMA3 PTPRB AQP7 FOXP1 NEK9 NT5E UBP1 SCD PLOD2 EXT1 ADGRG5 PPP3CA ATF5
NPNT SPTSSB HMGCS1 CCDC50 MKX CCDC198 DYNC1I1 CXCL3 ARL14 MCL1 SERPINA1 ING3 CP SERPINA6 PALLD NTRK2 DLC1 DHCR24 HBEGF CHSY1 MECOM HTRA1 RPRD1A ALDH2 SOX9
CD47 GNL3 EDEM1 NHS SLC7A2 GLB1 COL4A2 CCDC88A GAREM1 RPL14 ZNF736 CELF2 VKORC1L1 ARHGEF3 BMP4 MGLL SELENOP TMT1A ENC1 CAV2 AQP7P1 ABCC5 MTUS1 ANKRD29 MAGI1
B4GALT6 CCDC106 GPRC5B CAV1 DNAJC12 LCK PRKD1 BEX3 CFI MAOB TM4SF1 TMEM39A ST6GAL1 RLBP1 SOX2 TSHZ2 PARM1 LDLR PDK3 PAK1 MYC SUCNR1 GALNT10 RPL32 SLCO1B3
MBNL1 CTH DCAF1 NRP1 CRTAP GMDS VSNL1 B3GNT6 TBC1D5 GATA6 RP11-574E24.3 LRRK1 DUSP6 WIPF3 IMPACT INTS6L HNF1B PCSK9 OXCT1 OSMR CRIP1 LAMC1 SLC26A9 SCN8A IMPDH2

Set: Single-Step High-Dose Selection Scheme GSE137290 1
Study: GSE137290
